MGS1150 Murine Lmna H222P knockin EDMD model age10w heart heterozygous v homozygous GSE6397
Mus musculus, Enrichr library SysMyo Muscle Gene Sets

Study: GSE6397
Set type: genes differentially expressed in disease samples or models against controls
Resource: http://sys-myo.rhcloud.com/

Down-regulated or lower (15):
Slc29a1, Rasl11b, Pdhb, Mxra8, Hmgn3, Rcn3, Psat1, Fkbp10, Fbln1, Pdgfra, Axl, Arhgap35, Slc44a2, Ccr2, Dapp1
